# LCK knockdown 96h MCF7

Organism: Homo sapiens
Source: Enrichr library L1000 Kinase and GPCR Perturbations
Set type: genes differentially expressed after knockdown, knockout, mutation or overexpression of the named gene
Resource: https://clue.io/

Up-regulated or higher (300):
CCDC134, PCDHA5, WDR5B, PGK1, ERI3, DDX49, ASMT, EXOSC7, TRIP6, MYF5, AQP1, WNT6, FMO6P, DCAF1, RBMX2, CYLD, UBB, KHDC4, RFXAP, WDR46, SERTAD2, FBXO38, ZNF606, NTRK3, TMEM80,
PDE1B, LOC647070, EPB41L4A-DT, SPAG9, EPN3, RNF8, PLXND1, SLCO1C1, DIDO1, PTPRB, IFIT2, RBM34, TCF20, ZNF451, TM9SF3, NOS3, PCNX2, PEX16, NCR1, APOL5, SETD4, ESS2, MRPL17, MUC4, RRH,
SERPINB1, CCNA1, MTHFD2L, SCARB1, SEMA7A, LRP12, GTPBP4, RPLP0, PIGK, TPT1, PRCC, TAP2, TAS2R8, PPP1R37, NKX2-5, KLHL18, SLC66A3, GPX5, CRACDL, CUL9, HTR4, OPRM1, RPL10, CRX, PIK3R4,
SLC1A7, NAV3, GLYAT, OR2B6, MAGEA8, MKLN1, SLITRK3, FBXL15, ARHGAP28, TRIM48, LOC257152, STS, RBX1, RPGR, WRN, TMEM186, LLPH, GNL2, STEEP1, TRMT2B, KTN1, H2AC18, CHRM3, GFRA2, ACOT11,
CASK, HSPA9, BTRC, RUNX2, LCOR, COPE, EP300, ABCG5, RRAGB, RGS1, DHRS7, UNC13A, DISC1, LGALS8, PKDREJ, CHRND, SNX13, SLC68A1, TMOD2, ZKSCAN8, TEX28, CD80, LINC00474, SLC5A7, ZNF335,
NPBWR2, GOLGA6A, LPAL2, ACKR5, AMBN, FOXD2, ARHGEF15, EZH1, GRM5, KIR2DS2, DGKG, PEX3, TIMM8A, WDR25, PSMB1, NPFF, SOAT2, PDCD10, CDC25C, ZNF467, PTBP2, C11orf58, HMGXB4, INHBA, MRM3,
ADAM5, GABARAPL1, CEP162, PGAM1, ERCC8, ASIC3, RARB, PHF2, MPC1, COL9A2, PUF60, ELSPBP1, RSRP1, OR7C1, ATP6V1D, MMP27, PRLR, DIPK2B, KLHL35, ACTA2, POFUT2, SNTB2, CSN1S1, LAMA4, SP3P,
GPR107, ACADM, HILPDA, PFKFB3, GALR3, UBE2A, SLC25A28, TNK2, NOVA2, SSX7, FRS3, FAM120C, OR3A1, BZW2, COX5B, TACR1, MTF1, MYO15A, CYSLTR1, MRTFA, DDR1-DT, TBX6, GNB1L, KCNJ14, GUCY2F,
DCAF4, CHRNE, KIR2DL1, DCAF16, VWA7, KIR3DS1, LOC100288594, TEC, CLN8, TRMT11, OR7E24, GTPBP2, GPATCH2, EYA2, TFDP3, API5, USP29, OPRD1, RPL35, SPAG11A, ZNF273, YAF2, CENPE, PSPN, BMP4,
DKK4, ALDH8A1, AP1G1, OCLM, CCDC186, TEX41, TAAR2, NOS1, APTX, RORC, TEX15, ABL2, EFNB1, RCVRN, SPTBN5, PRMT7, MIP, IFT20, CD58, TP53I11, PKLR, PPP1R10, HBB, SENP5, KIF25-AS1,
MAP2K6, FGF21, NEUROD4, HRH4, PLA2G2E, SAA3P, EFNA4, FBXW10B, TBL2, JAG2, TRPV5, NPY5R, TBC1D12, PAX3, HEBP1, DYNC2I1, HRH2, NUDT7, HSBP1, TLL2, SDHB, MAL, AGO4, SSTR3, ZFHX2,
MYO7A, MID2, MBD4, GADD45B, ACTL8, GSTK1, EFR3B, BRS3, KCNE2, UTP11, TBX1, DHODH, RPS28, ZBP1, SLC4A5, EPB41L4A, KIR3DL3, FAM234B, SPAM1, TLR2, ODAD2, DIAPH2-AS1, PQBP1, CGGBP1, INSL6

Down-regulated or lower (300):
ABCA11P, ABI2, ACD, ACOXL, ACTB, ACTR1B, ACTR8, AHCYL1, AKAP1, ANAPC1, AP4S1, AP5S1, ARF3, ARPC5, ASCL2, ATOH1, AURKC, AVP, BCAN, BCL2L14, BCR, BMP8B, BRD7P3, BRSK2, BTBD2,
CACNA1I, CACNB2, CAVIN1, CBARP, CDC42EP2, CDK13, CDKL5, CENPA, CHMP4A, CHRD, CLCNKB, CLEC4M, CNN2, COG2, COLEC11, CPSF4, CS, CSNK2A1, CSRNP2, CTNNAL1, DAPK2, DARS2, DBH, DDHD2, DDRGK1,
DDX19A, DDX28, DEPDC5, DIAPH3, DKKL1, DLK2, DPP8, DRD3, DUSP3, DVL3, DYM, EDEM1, EEF1AKMT3, ELAPOR1, ELOVL1, EMC9, ERVMER34-1, EXOC6B, EXOSC1, F10, FAM224A, FASLG, FBXW11, FKBP9, FLII,
FNDC8, FOXE1, FOXE3, FOXL2, FOXP3, FUT6, FZD5, FZR1, GAS6, GEMIN8, GFI1B, GGTLC1, GLYR1, GNAT1, GNG4, GPR132, GPR135, GPR137, GRAP2, GREB1, GRIK4, GTF3A, GTF3C2, H2BC3, H3-3B,
HAND2-AS1, HEXB, HGSNAT, HIF1AN, HIGD2A, HMCES, HMGCS2, HPCAL1, HSD17B3, IARS2, IBTK, IGHG1, IGKV1D-8, IL22, INKA2, INPP4A, INTS15, ITGA2B, ITK, ITSN2, JPH2, JPT2, KANSL3, KIDINS220, KIF24,
KLHL23, KLK1, KLK12, KLK13, KMT2D, KNL1, KREMEN2, KRT37, KRTAP5-8, LBR, LIMK1, LMTK2, LOC441601, LRAT, LRRC47, LRRK1, LSM14A, MAFK, MAP2K5, MAPK1IP1L, MAPK8IP1, MAPKAPK3, MCM5, MINDY2, MIOS,
MMP14, MMP17, MMP26, MRPS16, MRPS18C, MTMR1, MTMR3, MTMR4, MUC3B, MYCL, MYH1, NAA16, NAGPA, NBL1, NDUFAF5, NELL2, NEU2, NFE2L3, NFKB2, NIN, NKG7, NPHS1, NRDC, NTHL1, NTN3,
OAZ2, OGG1, OR1F1, OR7A10, OTUB2, OTULINL, OXA1L, OXT, PAPOLG, PATZ1, PAX7, PBOV1, PCDHGA9, PCNA, PCNX1, PCYT1B, PDGFRB, PDXDC1, PEX10, PHC3, PICK1, PIK3CB, PIM2, PIMREG, PKD1,
PNPLA3, POLR1F, PPL, PPP2R5D, PPP2R5E, PPP3CB, PRDM11, PRDM9, PREX2, PTGIR, PTGS2, PTPN21, PTPRA, QRICH1, RAB13, RAB40AL, RAB40C, RAB9BP1, RALGPS2, RAP2A, RASA1, RASGRP2, RBMXL2, RBMY2FP, RIPK2,
RIPPLY3, RMND5B, RNASEH2B, RNH1, RPL12, RPL38, RPL4, RPS10, RPS6KA1, RPS6KA3, RRS1, RTRAF, RUBCN, RXFP3, S100A5, SAV1, SDC1, SERPINF2, SF3A1, SGCA, SGF29, SH2D3A, SIAH2, SIK2, SLC12A4,
SLC1A1, SLC24A1, SLC25A42, SLC2A11, SLC4A7, SLC67A1-AS, SLC7A2, SLC8A1, SLITRK2, SNX17, SORBS3, SPACA1, SPATA31F2P, SPRYD7, STAP2, SUPT20H, SYPL1, TBC1D9B, TBL1Y, TBX4, TCF3, TFAP2C, THOC5, TIMM9, TIMP2,
TM7SF2, TMEM123, TMEM151B, TMEM50A, TMEM94, TMSB4Y, TNFSF12, TNP2, TRAPPC8, TRO, TRPC1, TSHZ2, TTC27, TUBA1A, TYMS, UBA7, UTP20, WDR62, WRNIP1, ZIM2, ZNF41, ZNF550, ZNF692, ZNF839, ZSCAN12
